Organism: Homo sapiens
Source: Harmonizome dataset CM4AI KOLF21J CRISPRi Gene Perturbation Atlas
Set type: gene perturbation
Association: gene-gene perturbation associations by differential expression of gene A following perturbation of gene B
Measurement: gene expression by RNA-seq

Increased expression (238):
SON ACTA2 KRT86 TPTE2 B4GALNT1 LOXL4 ASB17 SCG2 TMEM215 SLC9A2 SAMD5 CRHR1 SPATA9 SDR16C5 TACR2 SAMD11 ALG10B C19orf67 SHE DEPP1 SIX2 HEPHL1 SMIM38 ACRBP LRRC63
NIM1K RASL10A OTOF KLHL10 BHLHE40 TRAT1 PCNA TPBGL PPARD IL22RA1 SLC6A2 SLC46A2 GPR55 FOXQ1 COLEC10 CARD18 CBLN3 CSRP3 CARD16 LIPN EPS8L3 PCDHB8 RFX6 RLN3 FABP1
PTGER4 ADAMTSL1 OR12D3 ARSF ASPA GDNF FETUB PAX2 WT1 LRRC14B CASP4 OR2B6 SLC35G5 MUC22 SBK3 LHFPL7 SCEL CXCL13 SPEM1 KRT80 CEACAM8 SMLR1 SLC2A2 APOBEC3H TMPRSS3
CLDN16 GBP2 CIBAR2 EZHIP PEAK3 H4C2 TMEM271 CPHXL2 SQOR MT3 GBP6 PROZ DOK7 ARL14EPL ZIC4 LRIT3 WASL-DT CLDN9 PTPRH KLF17 FAM3D USH1G SCARA5 TACSTD2 SLC9A3
GATA2 GDF5 OR2D3 FMR1NB OR10K2 TSPO2 S100G SLC12A3 C1QL2 SRL CRYGA TSLP CABP5 FBXO39 CHRFAM7A CHRNA1 DNAJC22 MAEL AOC3 EPX CHRNA6 ZC3H11D ITGB2 CHRM4 NPAS4
NAA50 SCNN1D ITPKA P2RX2 RSAD2 RFPL1 AQP6 SMIM23 AQP7 ZFPM1 TDRD10 CEBPE LCNL1 APOC4 FOXE3 SHISA8 EDN3 BCO1 THBD TCEA3 ANKS4B SHOX2 ABCD2 NR5A1 GRAP2
OR6B1 MNX1 TSPAN19 DRC1 ZPBP GALP TPRX1 ZNF831 CCDC89 GAD2 GJC2 ABCA1 MAS1 UPK1A CRYAA SP6 NLRP14 GHRH CLEC18B PRH2 PSMA8 TGM4 OTOP3 LYPD5 CDH24
CCNI2 ANGPTL6 GPR149 ANGPTL5 CNR2 RP1 GCSAML CHRDL2 GALNT5 LMX1B MMP20 SFRP4 WFDC1 LINC02983 AMIGO2 ASRGL1 NRBP1 RPUSD4 PSMA2 POTEJ NBPF19 NAA15 ADCY10 PNO1 DYNC1LI2
KPNA7 PET100 CACNA1B CCBE1 H2AJ TRPV5 OR14A16 AP5B1 DPY19L2 RALY TMEM178B CUEDC1 ANXA5 ESRRG ACTR3B SENP2 PNRC1 H4C3 PI4KA DNAI1 SNX21 DDX19B ITGB4 DYNLT2B HS6ST1
UBE2T NPIPA5 DYM SLC37A4 ANKRD6 EIF4H FRAS1 TGFBR1 ZNF805 NFE2L2 ZNF234 KCNJ10 RILPL2

Decreased expression (100):
- ADAMTS18 (ADAM metallopeptidase with thrombospondin type 1 motif 18)
- OR2F1 (olfactory receptor family 2 subfamily F member 1)
- STAB2 (stabilin 2)
- TMPRSS5 (transmembrane serine protease 5)
- ANPEP (alanyl aminopeptidase, membrane)
- BCL2L12 (BCL2 like 12)
- DCAF12L2 (DDB1 and CUL4 associated factor 12 like 2)
- SH2D6 (SH2 domain containing 6)
- CCDC59 (coiled-coil domain containing 59)
- ATF2 (activating transcription factor 2)
- USP50 (ubiquitin specific peptidase 50)
- ELOVL3 (ELOVL fatty acid elongase 3)
- FGF18 (fibroblast growth factor 18)
- C1orf146 (chromosome 1 open reading frame 146)
- RBP2 (retinol binding protein 2)
- RBP4 (retinol binding protein 4)
- TMPRSS9 (transmembrane serine protease 9)
- NR4A2 (nuclear receptor subfamily 4 group A member 2)
- UGCG (UDP-glucose ceramide glucosyltransferase)
- MYO16 (myosin XVI)
- TTLL2 (tubulin tyrosine ligase like 2)
- SDSL (serine dehydratase like)
- RGS11 (regulator of G protein signaling 11)
- DNAH10 (dynein axonemal heavy chain 10)
- P2RY2 (purinergic receptor P2Y2)
- POLR2D (RNA polymerase II subunit D)
- TNFRSF6B (TNF receptor superfamily member 6b)
- CFAP126 (cilia and flagella associated protein 126)
- EFCC1 (EF-hand and coiled-coil domain containing 1)
- SPDYE18 (speedy/RINGO cell cycle regulator family member E18)
- PDE6C (phosphodiesterase 6C)
- CAPN14 (calpain 14)
- SLCO2B1 (solute carrier organic anion transporter family member 2B1)
- SVOP (SV2 related protein)
- OXTR (oxytocin receptor)
- CXCR2 (C-X-C motif chemokine receptor 2)
- ADAMTSL4 (ADAMTS like 4)
- SLC9C2 (solute carrier family 9 member C2 (putative))
- ARG1 (arginase 1)
- SCRT2 (scratch family transcriptional repressor 2)
- GFRA3 (GDNF family receptor alpha 3)
- LOC114841035 (uncharacterized LOC114841035)
- GOLGA6B (golgin A6 family member B)
- PCDHGB6 (protocadherin gamma subfamily B, 6)
- SHLD3 (shieldin complex subunit 3)
- ZNF76 (zinc finger protein 76)
- CBX1 (chromobox 1)
- ZBTB12 (zinc finger and BTB domain containing 12)
- ADAP2 (ArfGAP with dual PH domains 2)
- CARMIL3 (capping protein regulator and myosin 1 linker 3)
- SMIM10 (small integral membrane protein 10)
- ZNF776 (zinc finger protein 776)
- BHLHE41 (basic helix-loop-helix family member e41)
- IL34 (interleukin 34)
- PLCE1 (phospholipase C epsilon 1)
- EIF3M (eukaryotic translation initiation factor 3 subunit M)
- SMCR8 (SMCR8-C9orf72 complex subunit)
- TIFA (TRAF interacting protein with forkhead associated domain)
- HSPH1 (heat shock protein family H (Hsp110) member 1)
- JCAD (junctional cadherin 5 associated)
- KAT6B (lysine acetyltransferase 6B)
- RXRA (retinoid X receptor alpha)
- NMRK1 (nicotinamide riboside kinase 1)
- XRCC6 (X-ray repair cross complementing 6)
- APCDD1 (APC down-regulated 1)
- B3GLCT (beta 3-glucosyltransferase)
- TRUB1 (TruB pseudouridine synthase family member 1)
- NFKBID (NFKB inhibitor delta)
- TIGD6 (tigger transposable element derived 6)
- FAS (Fas cell surface death receptor)
- TTYH1 (tweety family member 1)
- PPM1N (protein phosphatase, Mg2+/Mn2+ dependent 1N (putative))
- DCK (deoxycytidine kinase)
- OAT (ornithine aminotransferase)
- MAP4K5 (mitogen-activated protein kinase kinase kinase kinase 5)
- FSTL5 (follistatin like 5)
- RAC2 (Rac family small GTPase 2)
- FGD3 (FYVE, RhoGEF and PH domain containing 3)
- SPRED2 (sprouty related EVH1 domain containing 2)
- KCNN2 (potassium calcium-activated channel subfamily N member 2)
- C1orf116 (chromosome 1 open reading frame 116)
- SULT1A2 (sulfotransferase family 1A member 2)
- PRSS8 (serine protease 8)
- ZNF329 (zinc finger protein 329)
- SAXO4 (stabilizer of axonemal microtubules 4)
- DENND1A (DENN domain containing 1A)
- DMAP1 (DNA methyltransferase 1 associated protein 1)
- INTS11 (integrator complex subunit 11)
- HIVEP3 (HIVEP zinc finger 3)
- PZP (PZP alpha-2-macroglobulin like)
- HMMR (hyaluronan mediated motility receptor)
- RAB39A (RAB39A, member RAS oncogene family)
- ZNF18 (zinc finger protein 18)
- CCDC69 (coiled-coil domain containing 69)
- MEX3C (mex-3 RNA binding family member C)
- EXD3 (exonuclease 3'-5' domain containing 3)
- MAP3K5 (mitogen-activated protein kinase kinase kinase 5)
- ASMTL (acetylserotonin O-methyltransferase like)
- FHOD1 (formin homology 2 domain containing 1)
- SLC38A4 (solute carrier family 38 member 4)

Gene list: SOX17
SRY (sex determining region Y)-box 17. This gene encodes a member of the SOX (SRY-related HMG-box) family of transcription factors involved in the regulation of embryonic development and in the determination of the cell fate. The encoded protein may act as a transcriptional regulator after forming a protein complex with other proteins. [provided by RefSeq, Jul 2008] (NCBI Entrez Gene Database, 64321)
